Organism: Rattus norvegicus
Source: Enrichr library DrugMatrix
Set type: genes differentially expressed in rat or human cells and tissues after a compound
Resource: https://ntp.niehs.nih.gov/drugmatrix/

Up-regulated or higher (343):
Inmt, Grhpr, Hspb8, Rps3a, C18h18orf32, Gjb1, Vtn, Mtarc2, Tcp1, Srd5a1, Maob, Igfbp2, Psme1, Aspg, Ccdc80, Stard10, Ubl4a, Sdc2, Mrpl17, RGD1565889, Erp29, Plk2, Nfe2l2, Zfp36l1, Gnmt,
C9, Baat, Irak1, Creld2, Csad, Smpd1, Clec4f, Hrg, Ip6k1, Rab11a, Swi5, Ahcy, Gstt3, Kmo, Ei24, Kynu, Rpl23, Mogs, Bola1, C4bpa, Retsat, Mlycd, Azgp1, Nedd8, Dhrs1,
LOC685548, Rab38, Manf, Cyp2c11, Alad, Tmbim6, Ppdpf, Vdac3, Mrpl27, Cpn1, Hpn, Aifm1, Ephx2, Phlda3, Mgst1, Sub1, Slc22a7, Ces1c, Pgam1, Slc25a20, Fmo1, Stat2, Hao2, Ccnl1, Gstm1,
Furin, Tmed9, Lcat, Ndufb10, Rbm8a, Xylb, Cisd3, Rbp1, Rnls, Dpys, Rbis, Cox5a, Acaa2, Dennd2b, Psmb7, Pgrmc1, Clns1a, Vkorc1, Rack1, Tmcc2, Pitpnb, Cd14, Mrpl9, Rpl12, Slc25a25,
Pmpca, Pnpt1, Pah, Dynll1, Cox18, Bet1, Vps25, Fah, Nit1, Nr1h3, Apcs, P4hb, Nit2, Selenop, Gsta2, Nme2, Ugp2, Tmem176a, Rpl10a, Cycs, Akr1c14, Galnt11, Canx, Pccb, Tor1aip1,
Psma6, Il4r, Urod, Eef1b2, Aldh3a2, Vps29, Dars1, Ostf1, Ubqln1, Snrpel1, Prph, F10, Hacd2, Bpnt1, Crem, RGD1565157, Clk4, Ppp1cc, Btf3, Stt3b, Acaa1b, Fads1, Tmt1a, Anapc5, LOC120101643,
Amacr, Gstp1, Coq3, Slc10a1, Acadl, Tmed2, Acadvl, HIST1H4B, Cox7b, Tle5, Serp1, Bsg, Plcg1, Pgrmc2, Sptbn1, Ldhd, Slc37a4, Rheb, Atp5mc2, Hsd17b6, Gtf2b, Pdia3, Cdc42, Upb1, Dhrs3,
Cbs, Ttc13, Ppif, Crot, Psmd6, Selenof, Cp, Tmem14c, Fbxw5, Sult1a1, Slco2b1, Idh3g, Esd, RGD1564906, Prdx4, Hadh, Gnpnat1, Rnf19a, Uso1, Sdf2l1, Tgm2, Ctsc, Tspan12, Cbr4, Acadm,
Hspe1, Znrf1, Fgb, Fcgrt, Rps10, Coa5, Exosc4, Napa, Pdia4, Pnrc1, Cpb2, Cd302, Gckr, Jtb, Prodh2, Pbld1, Alas2, Dio1, Dmgdh, Aif1, Psmc1, G6pc1, Slc16a1, Calm2, Pfdn5,
Plg, Csrp1, Mat1a, Fth1, Ap2m1, Ppa1, Otc, Kdelr2, Txndc12, C4bpb, Ltap1, Tln1, Tmem97, Xpo7, Prdx1, Rpl39, Tfam, Pgk1, Tuba1b, Acads, Tmem256, Ldha, Mpc1, Dek, Ndufb8,
Psmg1, Slc31a2, Cdo1, Rps6, Ephx1, Cideb, Rnase4, Nubp1, Macrod1, Mdh2, Mrpl28, Ftcd, RGD1309362, Derl1, Mrps16, Lrpprc, Rps17, Echs1, Macroh2a1, Abcc6, Urah, Psma5, Snrnp25, Srsf5, Apoa1,
Nsdhl, G0s2, Depp1, Khdc4, Pttg1ip, Tat, Sparc, Sar1b, Prkd3, Sccpdh, Cuta, Cops9, Copb2, Asgr1, Lamtor1, Ppp1r3c, Ca5a, Ube2j2, Ibsp, Ndufs7, Cope, Rpl32, Stac3, Psmd2, Ilk,
Serpina3c, Adh1c, Yipf5, Camk1, C1qa, Shmt2, Mpst, Ugt2b15, Prdx2, Carhsp1, Acad8, Rps20, Itih3, Spp2, Fh, Cyp2e1, Polr2g, Sh2b1, Slc22a18, Cyp2a2, Nr0b2, Acsl1, Abcb11, Atp5po, Papss2,
Creg1, Egfr, Itpa, Tpt1, Usp3, Ca3, Nap1l4, Tsc22d1, Lrig3, Acox1, Trap1, Apoe, Sod1, Plrg1, Atp5pb, Eci3, Rps19, Mst1

Down-regulated or lower (257):
Hypk, Hnrnpk, Jpt2, Mrpl43, Mgat3, Sqor, Ndufb7, Dusp7, Nlgn2, Msrb1, Hmgn1, Use1, UGT1A6, Clybl, Adora3, Lipc, Tacr1, Adhfe1, Lurap1l, Wbp1l, Hacl1, Acsl4, Pawr, Pecr, Shfl,
Ube2b, Smad5, Fads2, Serpina3n, Aadac, Ddc, Cstb, Tln2, Apoc1, Mrpl32, Sds, Sult1e1, Mrps28, C3, Perp, Mrpl15, Scp2, Nudt4, Diaph1, Snx3, Serpina3m, Smpdl3a, Atp5f1d, Slc22a1, Rarres2,
Mal2, Cs, Lage3, Adsl, Acly, Itih4, Aldh6a1, Rnf130, As3mt, HIAT1, Rnpep, Slc27a2, Gc, Os9, Plin3, Ndufs2, Vps51, Selenow, Ethe1, Cyp2c6, Cept1, Rbbp7, Adss2, Bcap31, Arl8b,
Tmed7, Pnp, Mrpl16, Man1a1, Mrps5, Ang, Atp5mc3, Cyb5a, Pfkfb1, Rida, Ppcs, Mrpl53, Psmd12, Adi1, Slc38a4, Serpina10, Oas1k, Nipsnap3a, Nptxr, Hspa5, Map2k1, Clta, Banf1, Gk, Atp5f1c,
Tmem135, Chst10, Inpp5b, Ccdc126, Dynlt3, Sult2a1, Osgin1, Ssr2, Mrps25, Cyp2c22, Gbe1, Akr1d1, Stat3, Comt, Cdh1, Cyp3a18, Zc3h15-ps3, Tomm22, Kcna2, Cisd1, Slpi, Nudt16l1, Sdhb, Amfr, Prelid1,
Sorbs1, Slc40a1, Popdc2, Rps15, C5l1, Mrps7, Clcn1, Rfx7, Map2k5, Rpl6, Herpud1, Hhex, Tmem150a, Acss2, Pnpla2, Asic3, Hp, Psmb10, Plbd2, Ghdc, Sert1, Cib1, Washc3, Immt, Cxcl12,
Cpped1, Ran, Alb, Ppp4r3a, Lamtor2, Cyp1a2, Tsku, HSD3B, Emc3, Uqcrc2, Prodh1, Apoa2, Rcl1, Ubl3, Atp5f1a, Mtarc1, Glod5, Zfand6, Psmb4, Tent2, Hprt1, Rpl10, Tgoln2, Mfsd2a, Cyp51,
Hmga2, Gspt1, Gdi2, Sars1, Uqcrh, Khk, Trappc13, Sc5d, A2m, Pcbp1, Pgap6, Pck1, Dusp2, S100b, Tubb4b, Auh, Serpina11, Rps8, Proc, Mgat4b, Dgat2, Pon2, Pon1, Avpr1a, Abtb2,
Txn1, Ak2, Ndufb11, Tmem53, Suclg1, Dapk1, Arf4, Nipsnap1, Tsen34, Capn15, Acox2, Isca2, Akap4, Rnasek, Inhbe, Rab5if, Gabarap, Cyp3a23-3a1, Vdac2, Echdc2, Atp1b1, Uba2, Plbd1, Ccl6, Ece1,
Cavin3, LOC679725, Pacc1, Chtopl1, Pxmp2, Apoa5, Cth, Fmo3, Smim14, Park7, Psme2, RGD1561181, Scn4a, Pabir1, Mif, Hspa8, Vegfa, Mrps35, Serping1, Rps11, Tm4sf4, Vmp1, Pold4, Aadat, Etfb,
Atp5mc1, Pemt, Ndufa5, Rrp7a, Chka, Ndufb5, Hadhb

Gene set: Insulin-0.56 mg/kg in Saline-Rat-Liver-3d
